Genes Up-Regulated In HD Grade 2 Markers In Human Caudate Nucleus (HG-U133A) GSE3790
Homo sapiens, Enrichr library HDSigDB Human 2021

Study: GSE3790
Set type: gene signatures collected for Huntington's disease research
Resource: https://www.hdinhd.org/

Genes (692):
ABCA1 ABCA8 ABL1 ABLIM1 ACAA1 ACACB ACADVL ACKR3 ADAMTS1 ADAMTSL3 ADCY2 ADD3 ADGRA3 ADIPOR2 AEBP1 AFF1 AGBL2 AGT AHCYL1 AHNAK AHNAK2 AK1 AKR1C1 AKR1C2 AKR1C3
AKR1C4 AKR7A2 AKR7A3 AKR7L ALDH1L1 ALDH4A1 ALDH6A1 AMOTL2 ANGPT1 ANGPTL4 ANKHD1 ANKHD1-EIF4EBP3 ANP32B ANXA1 ANXA2 ANXA2P2 ANXA5 APLNR APOLD1 AQP1 AQP4 ARHGAP29 ARHGAP5 ARHGEF10 ARHGEF40
ARHGEF6 ASCL1 ATF3 ATP1A2 ATP2B4 ATP6V0E1 ATP8B1 AZGP1 BAG3 BAIAP3 BANP BARD1 BAZ2B BBOX1 BBX BCAS1 BCL2 BCL6 BDH2 BGN BHLHE41 BMP7 BTG1 C1QA C1QB
C1R C1S C3 C4A C4B C4B_2 CALCOCO2 CALD1 CAMK2G CAPN2 CAPN3 CASC3 CAST CAV1 CAVIN1 CBFB CCL2 CCN1 CCP110 CD14 CD163 CD164 CD24 CD44 CD59
CD63 CD74 CD81 CD99 CDC14B CDC14C CDC42EP4 CDH19 CDIP1 CDK18 CDK19 CDKN1C CEBPD CEP350 CERS1 CETN3 CHD7 CHI3L1 CHST3 CHSY1 CIB1 CKAP4 CLDN5 CLIC1 CLIC4
CLIP2 CLK1 CLMN CLU CMTM6 CNOT2 COL4A5 COL6A2 COTL1 CP CPNE3 CREB3L2 CRLF1 CRYAB CSGALNACT1 CSRP1 CSRP2 CTBP2 CTDSP2 CTSH CXCL12 CXCR4 CYP2J2 CYP4F3 DAAM1
DAAM2 DAG1 DBI DBT DDAH1 DDAH2 DDIT4 DDR1 DDR2 DDX17 DDX39A DDX3X DENND2B DEPP1 DERA DICER1 DLEC1 DLG5 DNAJB1 DNAJB2 DNAJB6 DNALI1 DPY19L4 DPYSL3 DRC9
DSE DTNA DUSP1 DYNC1LI2 DYNLT1 ECHDC2 ECM2 EEF1D EFEMP1 EFHC1 EFHD1 EFNA1 EGFR EIF4EBP3 EMP1 EMP3 EMX2 ENAH EPHX1 EPS8 ERBB2 ERBIN ERLIN2 EZR FABP5
FABP5P3 FADS1 FAM107A FAM13A FAT1 FBXW12 FCHSD2 FDFT1 FERMT2 FGF1 FGF2 FGFR1 FGFR3 FLNA FNBP1 FNDC3B FOS FOXN3 FRYL FSTL1 FUBP3 FXR1 FXYD1 FYN FZD5
G3BP1 GAB2 GAB4 GADD45B GAREM1 GARRE1 GATM GBP1 GBP2 GBP3 GCOM1 GDF1 GEM GFAP GJA1 GMNN GMPR GNAI3 GNG12 GNS GOLIM4 GOLM1 GPC4 GPR17 GRAMD1C
GRAMD2B GSN H1-2 H2AC18 H2AC19 H2AC4 H2AC8 H3-3A H3-5 HBP1 HCLS1 HDAC1 HEG1 HEPH HIF3A HIP1R HIPK1 HIPK2 HLA-DMA HLA-DRA HLA-DRB1 HLA-DRB3 HLA-DRB4 HLA-DRB5 HMBOX1
HMG20B HMGB2 HNMT HOMER3 HSD17B7 HSDL2 HSPA1A HSPA1B HSPA2 HSPB1 HSPB8 ICAM2 ID1 ID2 ID3 ID4 IER5 IFITM1 IFITM2 IFITM3 IFNGR1 IFRD1 IGF1R IGFBP3 IGFBP5
IGFBP7 IGSF1 IL13RA1 IL17RB IL6ST INHBB INSR IQGAP1 IRF2 IRS2 ITGA6 ITGA7 ITGB1 ITGB4 ITGB8 ITPKB ITPRID2 ITSN1 JMJD6 JUN KANK1 KANK2 KCNN2 KDM3A KDM5A
KIAA0930 KIF13B KLC1 KLF10 KLF2 KLF4 KLF6 KLHL21 LAMB2 LAMP1 LAMP2 LAPTM4A LAPTM5 LARP7 LBR LCAT LDLR LEF1 LGALS1 LGALS3 LGR4 LHX2 LIMK2 LMOD1 LPAR1
LPP LRIG1 LRP10 LRP2BP LRP4 LRRC1 LRRFIP1 LSM14A LTBP1 LTBP3 LTF MACF1 MAFB MAFF MAN2A1 MAOB MAP4 MAP4K4 MAP4K5 MAPRE1 MARCHF3 MARCHF8 MAST4 MAT2A MATN2
MAX MBP MCL1 MCM5 MCM7 MCUR1 MDFIC MICALL2 MID1IP1 MKNK2 MLC1 MNDA MNS1 MOBP MORC2 MPDZ MSN MT1X MT2A MTHFD2 MXI1 MYBPC1 MYLK MYO10 MYO6
MYOT MYRF MYZAP N4BP2L2 NAB1 NACC2 NASP NAV2 NDE1 NDRG1 NEAT1 NEBL NECAP2 NEK7 NFASC NFATC1 NFIB NFKBIA NMT1 NOTCH1 NOTCH2 NPAS3 NPC1 NPC2 NPL
NR2F1 NT5DC2 NTRK2 NUPR1 NXT2 OFD1 OSBPL11 OSBPL1A P2RX7 P4HA2 PACS2 PACSIN2 PAICS PAIP2B PAK2 PALLD PALM2AKAP2 PAPOLA PAPSS2 PAQR6 PARD3 PARP12 PAX6 PBXIP1 PCDH9
PDE4DIP PDLIM1 PDLIM2 PDLIM4 PDLIM5 PECAM1 PFKFB3 PHACTR2 PHF11 PHGDH PHLPP1 PIDD1 PIEZO2 PKN2 PLA1A PLAAT3 PLCE1 PLEKHB1 PLIN1 PLOD2 PLP2 PLPP1 PLPP3 PLSCR1 PLSCR4
PLTP PLXNB1 PLXNB2 PMP2 PNISR POLR2M PON2 POU3F2 PPFIA1 PRCP PRDX6 PRKD3 PRKX PRKY PRODH PRPF40A PRR11 PSRC1 PTBP1 PTCH1 PTMA PTP4A2 PTPRC PTPRK PTTG1IP
PXDC1 PYHIN1 PZP QKI RAB13 RAB29 RAB31 RALGDS RAPGEF3 RARRES2 RASL12 RBM6 RBPJ RDX RECQL RFTN1 RGS1 RHOBTB3 RHOC RIN2 RNASE4 RNF114 RNF19A RO60 ROCK1
RREB1 RXRA RYR1 S100A11 S100A6 S100B SAFB2 SALL1 SAMD4A SAP30BP SASH1 SATB2 SDC4 SELENBP1 SELENOP SEMA6A SEPTIN10 SEPTIN4 SEPTIN8 SERBP1 SERPINA1 SERPINA3 SERPINB6 SERPING1 SF1
SGK1 SGPL1 SH3BP4 SHC1 SHTN1 SLC14A1 SLC1A3 SLC27A6 SLC39A14 SLC44A1 SLC5A3 SLC7A11 SLC7A5 SLCO3A1 SLCO4A1 SMC1A SNAP23 SNX6 SNX7 SORD SORL1 SOX2 SOX5 SOX9 SPAG1
SPAG6 SPAG9 SPARC SPEN SREBF1 SRPX SRRM2 SSPN ST13 ST13P4 ST13P5 ST18 STAG2 STK3 STOM STON1 STON1-GTF2A1L SULF1 SWAP70 SYNC SYNCRIP SYNE3 SYNJ2 SYNM SYT17
TAGLN TAGLN2 TASOR TAX1BP3 TCEAL9 TCF12 TCF4 TCF7L2 TECPR2 TF TFEB TGFBR3 TGIF1 TIAL1 TIMP1 TJP2 TMBIM1 TMEM123 TMEM144 TMEM176B TMEM255A TMEM47 TMEM63A TMT1A TMX1
TNC TNFRSF1A TNPO1 TNS1 TNS2 TNS3 TOB1 TOB2 TP53BP2 TPPP3 TPST1 TPST2 TRA2A TRAK1 TRAM1 TRIL TRIP6 TRPM3 TRPS1 TSPAN6 TSPO TST TULP3 TXNIP TYROBP
UBXN7 UNC119B UNG URI1 USP47 VAMP3 VCAM1 VCAN VEZF1 VGLL4 VIM VOPP1 VSIG4 VWF WASF2 WDR6 WLS WNK1 WSB1 WWOX WWTR1 YAP1 YBX3 YES1 YTHDC1
ZBBX ZBTB16 ZBTB20 ZC3H7B ZC3HAV1 ZCCHC24 ZDHHC11 ZDHHC11B ZEB2 ZFP36L1 ZFP36L2 ZHX2 ZHX3 ZNF24 ZNF395 ZNF423 ZNF652
